Organism: Homo sapiens
Source: Enrichr library Drug Perturbations from GEO
Set type: genes differentially expressed after treatment with a drug or compound
Resource: http://www.ncbi.nlm.nih.gov/geo/

Up-regulated or higher (336):
ABCA11P, ADA2, ADAMTS5, ADD3, ADRA2A, AGTR1, AKIRIN2, ALDH1A1, ALOX15B, ALOX5AP, AMT, AMY2B, ANKH, ANKRD36B, ANXA9, APLNR, ARMCX2, ARMCX3, ASPA, ATM, ATP6V0E2, BAG2, BEX4, BHLHE41, BIRC3,
BORA, C1orf115, C1QTNF3, CA6, CAMK2N1, CCL13, CCL18, CCL5, CCND1, CCPG1, CD177, CD1A, CD1B, CD1C, CD1E, CD2, CD207, CD34, CD48, CD52, CHL1, CHPT1, CILP, CLDN10, CLEC10A,
CLEC3B, CLIC2, CNN1, COL16A1, COL1A1, COL21A1, COL5A1, COL5A2, COLEC12, COPZ2, CORO1A, CORO2A, COX7A1, CPA3, CPE, CPEB1, CPVL, CPZ, CREB3L1, CTSH, CX3CR1, CXCL6, CYAT1, CYP2E1, CYP2J2,
CYP39A1, CYP4F8, DAAM2, DAB2, DCLK1, DDX3Y, DEPTOR, DHRS11, DKK2, DPT, ECM2, EFEMP2, EIF1AY, EIF2S3, ELL3, ELN, EN1, EPB41L2, EPCAM, EVI2A, EVI2B, EVL, F8, FA2H, FADS2,
FAR2, FBLN2, FCER1A, FCGBP, FGL2, FKBP14, FKBP5, FUCA1, GAA, GABARAPL1, GABRP, GALNT7, GCA, GCC2, GDF10, GHR, GIN1, GLIPR1, GPD1, GPX7, GSAP, GSTT2, GTF2H2B, H2AC6, HCK,
HCLS1, HLA-DMA, HLA-DOB, HLA-DPB1, HLA-DQA1, HLA-DQB1, HLA-DQB2, HLA-DRA, HLA-DRB4, HLF, HLTF, HOXA10, HPGD, HPGDS, HPS5, HSD11B1, HSPB7, HYMAI, IER3IP1, IGHG2, IGLC7, IGLV1-44, IL1R2, IL20RA, IL37,
IMPACT, ITGBL1, ITK, ITM2A, ITM2C, JAM2, JCAD, JCHAIN, KCNK5, KCNN4, KDELR3, KDM5D, KLF7, KLHL27, KLHL5, KPLCE, KRT15, KRT18, KRT19, LCE2B, LCP1, LGALS2, LIAS, LINC00597, LIPG,
LIPT1, LMAN2L, LOC100133583, LOC100509558, LOX, LOXL1, LPXN, LRCH3, LRP4, LRRC15, LRRC17, LSP1, LST1, LTB, LY6E, LY96, LYZ, MACF1, MATN4, MDM4, MICA, MMP27, MMP7, MMP9, MMRN1,
MNDA, MRC1, MS4A4A, MS4A6A, MSMB, MST1, MSX1, MXRA5, NAP1L3, NCALD, NCF4, NEAT1, NLRP2, NPY1R, NR3C2, NRN1, NUAK1, NUP43, OCA2, OGN, OIP5, OMD, OPN3, OSR2, P2RY14,
P3H1, P4HA1, PAPSS2, PCOLCE, PCP4, PDE1A, PDGFRL, PDP1, PER1, PID1, PIEZO2, PIK3IP1, PIP, PLA2G4C, PLA2G7, PLD3, PLP1, POF1B, POLI, PON3, PPARGC1A, PPP1R3C, PRG4, PRKCB, PRND,
PROM1, PSG7, RAI14, RASA4, RASA4CP, RASSF2, REL, RELN, RGL1, RGS13, RHOBTB1, RNASE6, RPA2, RPAIN, RPGRIP1L, RPL23AP32, RPS4Y1, RRAS, RTN1, RUNX3, S100B, SCEL, SCGB2A2, SCNN1B, SEMA3C,
SERPINA5, SERPINF1, SERPINH1, SGCE, SGK3, SLAMF8, SLC12A2, SLC16A10, SLC18A2, SLC26A2, SLC26A4, SLC29A1, SLC2A10, SLC35A3, SLC38A6, SLIT2, SNORA21, SOAT1, SOBP, SORL1, SOSTDC1, SPARC, SPATA20, SSR3, SULT1E1,
SYNC, TBX3, TIMP2, TMEM80, TNS3, TPSB2, TRAF5, TRAPPC6A, TRBC1, TSC22D3, TSPAN12, TSPAN8, TSPYL5, TYROBP, USP9Y, UST, VEGFB, VNN1, VSTM4, WDR6, WFS1, WIF1, YIPF4, ZIC1, ZNF124,
ZNF204P, ZNF302, ZNF318, ZNF329, ZNF43, ZNF573, ZNF652, ZNF770, ZNF814, ZNF83, ZNF91

Down-regulated or lower (264):
ADAP2, ADM, AFG3L2, AKR1B10, ALDH1A3, AMFR, AMIGO2, ANGPTL4, APOBEC3A, APOL6, APOLD1, AQP3, AREG, ATP12A, ATP13A1, AURKB, BCL2A1, BDKRB2, BMAL2, BMERB1, BMP2, C21orf91, C5AR1, CA2, CAPN15,
CARHSP1, CCL20, CCL3, CCL4, CCR1, CD24, CDA, CDH3, CDKN1A, CEMIP, CENPE, CEP72, CHAC1, CHI3L2, CHN1, CHST2, CLDN17, CLUHP3, COCH, COMP, CORIN, CRIP2, CRLF1, CSN1S1, CXCL1,
CXCL10, CXCL11, CXCL2, CXCL8, CXCL9, CXCR2, CYB5R4, CYP1A1, CYP27B1, DCLRE1B, DEFB4A, DHRS1, DIRAS3, DLGAP5, DNAJC11, DSC2, DSG3, DUOX1, DUSP6, EGFL6, EIF4EBP1, ENDOU, FBXL7, FBXO46, FCGR1CP,
FCGR2A, FCGR3A, FERMT1, FGFBP1, FLRT3, FOS, FOSB, FOSL1, FPR1, G0S2, GALNT6, GDPD3, GFPT2, GLT8D2, GM2A, GNA15, GPRC5D, GPX2, GPX3, GREM1, GSTT1, GTF3C4, HAS2, HBEGF, HCAR3,
HMBS, HOMER2, HPSE, HS3ST3A1, HSD17B1, HYAL1, IDH3A, IL19, IL1B, IL36G, IL7R, INA, IPO4, ITGA7, IVL, KCNJ15, KCNJ18, KCNK1, KCNS3, KIF18B, KIF20A, KIF4A, KLK10, KLK13, KLK6,
KRT16, KRT17, KRT31, KRT33A, KRT33B, KRT34, KRT6A, KRT6B, KRT6C, KRT75, KRT81, KRT85, KRTAP1-1, KRTAP1-3, KRTAP2-4, KRTAP4-7, KRTAP9-9, LCN2, LDLR, LHX2, LOC100509764, LTBP2, LTF, LY6D, LY6G6D,
MALL, MAOB, MAP2, MICALL1, MMP1, MMP3, MPZL2, MT1M, NAA15, NAT1, NELL2, NETO2, NOD1, NOP2, NR4A2, NRIP1, NUDT15, OASL, ODC1, OSBPL3, OSMR, PGBD5, PI3, PIGL, PIM1,
PLA2G2A, PLA2G3, PLAU, PLAUR, PLCD1, PLS1, POMZP3, PRDM1, PRKCQ, PRSS2, PRSS23, PRSS3, PRSS3P2, PRSS53, PTGS2, PTX3, PUDP, RABGGTA, RBP1, REN, RGS20, RHCG, RIGI, RNF19B, RPP40,
RPRD1A, RTP4, S100A12, S100A2, S100A3, S100A9, S100P, SAMD9, SAR1A, SELE, SERPINA1, SERPINB1, SERPINB13, SERPINB3, SERPINB4, SERPINE1, SHROOM2, SLC23A2, SLC27A6, SLC2A14, SLC2A3, SLC5A1, SLC6A14, SLC7A11, SNAPC1,
SPC25, SPHK1, SPP1, SPRR1A, SPRR1B, SPRR2C, SPRR3, SPRY2, SRD5A3, STEAP1, STEAP4, STIM1, TCHH, TCN1, TGM1, TGM3, TGM5, TIGAR, TLR2, TMEM158, TMPRSS11D, TMPRSS4, TNC, TNFRSF12A, TNFRSF1B,
TNFRSF21, TPPP3, TRIB1, TROAP, TUBB2A, UBD, UPK1A, UPP1, VSNL1, WASL, WWOX, XIST, ZNF185, ZWILCH

Set: etanercept DB00005 human GSE11903 sample 2608
Study: GSE11903
